MYC OE MOUSE GSE55272 CREEDSID GENE 1824
Mus musculus, Enrichr library TF Perturbations Followed by Expression

Study: GSE55272
Set type: genes differentially expressed after knockdown, knockout, mutation or overexpression of the named gene
Resource: http://www.ncbi.nlm.nih.gov/geo/

Up-regulated or higher (128):
Abcb11, Abcc2, Acot1, Adprhl1, Agbl1, Ahsg, Alb, Aldh1a2, Aldob, Ambp, Angptl7, Ankrd2, Apoa1, Apoa2, Apob, Apoc3, Apoh, Arg1, Tat, Atp1b1, Bdh1, Bhmt, Bhmt2, C4bp, C8b,
Cpb2, Ccn2, Cdhr5, Cfi, Chad, Chst7, Cimap1d, Cps1, Csrp3, Ctxn3, Cyfip2, Cpn1, Cyp1a2, Crp, Dnaja4, Dok5, Dusp18, Enah, ERV3-1, Esrrg, Fabp1, Fbp1, Fgb, Fgf6, Fgg,
Fhl1, Fzd9, Gc, H19, Hamp, Hcn1, Hgd, Hpd, Hpx, Hspb7, Htra4, Itih1, Itih2, Itih4, Kcnk18, Klhl30, Kng1, Ldhb, Lgi1, Lmcd1, Lmod2, Lrrc52, Lrrn1, Lynx1, Map3k7cl,
Mat1a, Mir675, Musk, Myl2, Myl3, Myom3, Myoz2, Necab1, Neto2, Nr5a2, Ntmt2, Odc1, Otud1, Padi2, Pah, Pcp4l1, Pde7a, Pdk4, Pla2g5, Plg, Plppr1, Prnd, Prss55, Ptx4, Pvt1,
Pzp2, Rcan2, Rrad, Saa4, Sap30, Sbk2, Serpina10, Serpina6, Serpinc1, Sertad4, Spp1, Slc10a1, Slc15a5, Slc30a2, Smtnl1, Sostdc1, Tdo2, Tecrl, Tnfrsf12a, Tnmd, Tnnc1, Tnni1, Tppp3, Trim63, Ttc9,
Ttr, Unc5cl, Xirp1

Down-regulated or lower (323):
Bche Ccdc80 Snord35b Hmgn3 Orm1 Scarna13 Sgpl1 Cxcr2 Ephx2 Cyp2e1 Clec12a Pof1b Ywhab Acvr1c Lrp3 Hacd2 Ccr5 Slc16a7 Rbm47 Fah Acsm5 Krt17 Aco1 Wdr93 Myc
Itgam C1qc Laptm5 Hpse Tkt Uck1 Rasd1 Pygb Il1rl2 Cish Fyb1 Irf4 Efna5 Rnf125 B3galt2 Fabp4 Cp Chst1 Ugt1a10 Ighg3 Postn Rgs2 Sestd1 Mrap Sprr4
Cd68 Dhx58 Opn3 Klhl2 Hsd17b12 Phka2 Fam13a C1qa Glb1l2 C5ar1 Gm2a Proca1 Ccl8 Sycp3 Enpp2 Psat1 Rarres2 Prkra Cox6a1 Kcnip4 Pld4 Slc24a3 Dram1 Cd302 Aldh1l1
Clmn Fgf10 Dkk3 Tnfaip8 Prkar2b Cxcl9 Twist1 Dock2 Ccr2 Ppp2r1b Lipe Rbp7 Spg21 Asns Cdkn2c Ifi211 Adam12 Sfxn1 Apoc1 Arhgef12 Idh1 Acly Trhde Syne2 Apcdd1
Snora16a Nnat Ffar4 SNORA3A Snora44 Cidea Ifna13 Awat1 Csf2rb Fcgr4 Cfp Foxred2 Nr4a2 Fcer1a Tspan12 Dock11 Adamts9 Pparg Btnl9 Slc36a2 Cimap1c Slc22a3 Bscl2 Rab34 Adck1
Tyrobp Angptl4 Pck1 Folr2 Cfd Aldh3b2 Cfb Agpat2 Mir223 Kcnj15 Acsm3 Slc25a10 Adamts12 Aifm2 Dgat1 Nnmt Nrros Ly86 Gnai1 Sncg Apmap Ralgapa2 Sfrp2 Slc44a3 Sack1b
Adcy5 Cdo1 Ctss Snora74a Nrg4 Tshr Pgd Hp Hoxc8 Lrg1 Snord38a Mir505 Klhdc7a Sh2b2 St6galnac5 Tmem45b Cebpa Gjb3 Aldh9a1 Plin1 Snora70 Rcbtb2 Aacs Slc25a1 Abcd2
Spata22 Ppm1m Ntrk2 CSF2RBP1 Adgre1 Mafb Mal2 H2ac15 Snora69 Svep1 Insig1 Adrb3 Mmd Nudt11 Enpep Spi1 Adipoq Pygl Snora31 Slc1a5 Lrrc8d Fcgr2b Tmem120a Tent5a Pnpla3
Prkd1 Siglec1 Apobec1 B3galnt1 Prlr Mpp1 Rgs7 Adrb2 Ccl5 Mrc1 Lgals3bp Tspo Gpnmb Mfng Cxcl13 Ms4a7 Rdh5 C4b Mgst1 Trarg1 Unc93b1 Slc2a13 Steap4 Ltc4s Snord104
Klb Krt79 Strip2 Ackr1 Vnn3 Ms4a4a Tyw2 C3 Hcar2 Heph Fcer1g Btg1 C1qb Thrsp Tbx5 Fasn Ucp1 Tenm4 Hcar1 Lcp1 Snora73a Chst11 Rnf24 Alcam Ptk2b
Mmp19 Cybb Chdh Agmo Igfals Snora73b Mogat1 Ifi209 Gstz1 Tmeff1 Apoe Prr5l Adtrp Acp5 Tmem106a Sntb1 Rbp4 Retn Snord73b Igkj1 Tlcd1 Aoah Ak2 Vsig4 Nat8l
Podn Gda C2 Ffar2 Adig Tlr8 Tbx1 Negr1 Cdsn Por Acss3 Elovl3 Ackr5 Snap25 Pank3 Mpeg1 Gys2 Atp6v0d2 Sik2 Acaca Il5 Cenpl Mmp3 Pde3b Clec7a
Elovl4 Tlr7 Lgals12 Pola1 Ptges Clec10a Slc1a3 Mc2r Aoc3 LILRB1 Sctr Cidec Sprr1a Flacc1 Gpat3 Gsta3 Smoc1 Socs1 Cyb5a Serpinb7 C4a Sucnr1 Igf1
